Organism: Homo sapiens
Source: Enrichr library LINCS L1000 Chem Pert
Set type: genes differentially expressed after treatment with a drug or compound
Resource: https://clue.io/

Up-regulated or higher (53):
- ABL1 (ABL proto-oncogene 1, non-receptor tyrosine kinase)
- ABR (ABR activator of RhoGEF and GTPase)
- AK2 (adenylate kinase 2)
- APMAP (adipocyte plasma membrane associated protein)
- ARHGAP28 (Rho GTPase activating protein 28)
- BATF (basic leucine zipper ATF-like transcription factor)
- C6orf62 (chromosome 6 open reading frame 62)
- CA12 (carbonic anhydrase 12)
- CBFA2T2 (CBFA2/RUNX1 partner transcriptional co-repressor 2)
- CCNC (cyclin C)
- CD55 (CD55 molecule (Cromer blood group))
- CDC14B (cell division cycle 14B)
- CDH3 (cadherin 3)
- CDK2 (cyclin dependent kinase 2)
- CFAP45 (cilia and flagella associated protein 45)
- CHRDL1 (chordin like 1)
- CLCN7 (Cl-/H+ antiporter 7)
- CLCNKB (chloride voltage-gated channel Kb)
- CLPX (caseinolytic mitochondrial matrix peptidase chaperone subunit X)
- COPZ2 (coat protein complex I subunit zeta 2)
- CRB1 (crumbs cell polarity complex component 1)
- CREB1 (cAMP responsive element binding protein 1)
- CRK (CRK proto-oncogene, adaptor protein)
- DLGAP1 (DLG associated protein 1)
- DNAJC9 (DnaJ heat shock protein family (Hsp40) member C9)
- DOCK6 (dedicator of cytokinesis 6)
- DSG2 (desmoglein 2)
- DTX2 (deltex E3 ubiquitin ligase 2)
- EP400 (E1A binding protein p400)
- EPS15 (epidermal growth factor receptor pathway substrate 15)
- GHR (growth hormone receptor)
- GMNN (geminin DNA replication inhibitor)
- GTF2E2 (general transcription factor IIE subunit 2)
- H2AC11 (H2A clustered histone 11)
- HDGFL3 (HDGF like 3)
- HSPG2 (heparan sulfate proteoglycan 2)
- ITGBL1 (integrin subunit beta like 1)
- KANSL1L (KAT8 regulatory NSL complex subunit 1 like)
- KCNJ5 (potassium inwardly rectifying channel subfamily J member 5)
- MAPRE3 (microtubule associated protein RP/EB family member 3)
- MROH9 (maestro heat like repeat family member 9)
- MSX1 (msh homeobox 1)
- NAXD (NAD(P)HX dehydratase)
- NOTCH1 (notch receptor 1)
- OGFOD1 (2-oxoglutarate and iron dependent oxygenase domain containing 1)
- PLPBP (pyridoxal phosphate binding protein)
- PSMD10 (proteasome 26S subunit, non-ATPase 10)
- RPL39L (ribosomal protein L39 like)
- TALDO1 (transaldolase 1)
- TANC2 (tetratricopeptide repeat, ankyrin repeat and coiled-coil containing 2)
- TJP1 (tight junction protein 1)
- TRIM13 (tripartite motif containing 13)
- ZWINT (ZW10 interacting kinetochore protein)

Down-regulated or lower (23):
- ADAM3A (ADAM metallopeptidase domain 3A (pseudogene))
- APAF1 (apoptotic peptidase activating factor 1)
- ARHGAP15 (Rho GTPase activating protein 15)
- ASAP3 (ArfGAP with SH3 domain, ankyrin repeat and PH domain 3)
- ATF7IP (activating transcription factor 7 interacting protein)
- ATP9A (ATPase phospholipid transporting 9A)
- CEP85 (centrosomal protein 85)
- CLDN7 (claudin 7)
- DKK3 (dickkopf Wnt signaling pathway inhibitor 3)
- GAPDH (glyceraldehyde-3-phosphate dehydrogenase)
- HNRNPH2 (heterogeneous nuclear ribonucleoprotein H2)
- KAT7 (lysine acetyltransferase 7)
- KDR (kinase insert domain receptor)
- NOP14-AS1 (NOP14 antisense RNA 1)
- PDE4DIP (phosphodiesterase 4D interacting protein)
- PRY (PTPN13 like Y-linked)
- RAB11B (RAB11B, member RAS oncogene family)
- REX1BD (required for excision 1-B domain containing)
- SBSPON (somatomedin B and thrombospondin type 1 domain containing)
- SCP2 (sterol carrier protein 2)
- URI1 (URI1 prefoldin like chaperone)
- XBP1 (X-box binding protein 1)
- ZKSCAN5 (zinc finger with KRAB and SCAN domains 5)

Gene list: CPC005 HA1E 24H-trimeprazine tartrate-10.0
